OB-06-WW76_1uM
Homo sapiens, Harmonizome dataset NIBR DRUG-seq U2OS MoA Box Gene Expression Profiles

Dose=1uM, Roxatidine acetate, HRH2 antagonist targeting HRH2 (Novartis, 5105)

Link: https://pubchem.ncbi.nlm.nih.gov/compound/5105
Set type: drug perturbation
Association: gene-drug perturbation associations by differential expression of gene following drug perturbation
Measurement: gene expression by RNA-seq

Increased expression (36):
- ZNF540 (zinc finger protein 540)
- GFI1B (growth factor independent 1B transcriptional repressor)
- TMEM258 (transmembrane protein 258)
- C19orf81 (chromosome 19 open reading frame 81)
- BAX (BCL2 associated X, apoptosis regulator)
- CUEDC1 (CUE domain containing 1)
- PPP1R35 (protein phosphatase 1 regulatory subunit 35)
- NDUFA3 (NADH:ubiquinone oxidoreductase subunit A3)
- HDAC5 (histone deacetylase 5)
- SIRT2 (sirtuin 2)
- CCDC106 (coiled-coil domain containing 106)
- POLD4 (DNA polymerase delta 4, accessory subunit)
- SSR4 (signal sequence receptor subunit 4)
- SPECC1 (sperm antigen with calponin homology and coiled-coil domains 1)
- PCBD1 (pterin-4 alpha-carbinolamine dehydratase 1)
- IL32 (interleukin 32)
- SERF2 (small EDRK-rich factor 2)
- STX4 (syntaxin 4)
- SERPINB8 (serpin family B member 8)
- FES (FES proto-oncogene, tyrosine kinase)
- KDM2A (lysine demethylase 2A)
- GNPTG (N-acetylglucosamine-1-phosphate transferase subunit gamma)
- CRYAB (crystallin alpha B)
- CSDC2 (cold shock domain containing C2)
- IRGM (immunity related GTPase M)
- REPS1 (RALBP1 associated Eps domain containing 1)
- SERTAD1 (SERTA domain containing 1)
- HDAC6 (histone deacetylase 6)
- DENND1A (DENN domain containing 1A)
- CIART (circadian associated repressor of transcription)
- FAM13C (family with sequence similarity 13 member C)
- TRA2A (transformer 2 alpha homolog)
- GSTO1 (glutathione S-transferase omega 1)
- CD55 (CD55 molecule (Cromer blood group))
- METAP1D (methionyl aminopeptidase type 1D, mitochondrial)
- TMC8 (transmembrane channel like 8)

Decreased expression (1948):
ERGIC1, ADCY8, CSTF2, PPP1R18, GLRX3, MED6, LPCAT1, MLXIPL, MOGAT1, POLR1A, SF3A3, GALNT10, NSMCE2, L3MBTL2, MANF, RAB5C, CYB5A, MED13, SOAT1, RWDD1, LTO1, XPNPEP3, CFH, AMMECR1L, TM2D3,
FAAP24, CCNA2, OXSR1, PARD6G, GNG12, NSA2, JAGN1, PNPLA2, TSLIG3A, KCMF1, AGO2, PELO, TCP1, FBXO25, SMAP1, DDX55, PLXNB1, EIPR1, CYTL1, FOXD1, ST3GAL2, EFTUD2, DNAJC30, PYCR2, SMIM13,
PITPNB, DNAJC5, INHBA, NAE1, HMGCS1, ARHGEF18, RPP30, TMEM165, IDH3A, TPR, PTPN2, ELMO2, TIMP3, MSH2, ENO3, KAT5, PGK1, PCBP1, SCPEP1, HPCAL1, TRIM25, DEXI, PDCD10, CBR1, THOC7,
DTNBP1, NEFL, PGAM5, RBM48, CHMP4B, TMEM167A, EEF1B2, WBP1L, MRPL9, MAP1LC3B, BLMH, CHCHD7, TOE1, CHAF1A, HMGB3, PPP6R2, GSDME, FKBP14, BEX2, PSENEN, FTO, RFK, NOL9, NDN, KNSTRN,
CKAP2L, RPAP1, PDIA3, CHMP7, YES1, HNRNPK, TINAGL1, ATP6V1D, DNM1L, ARF4, GOLT1A, HNRNPC, MRPS18C, PDGFRB, SRRT, AKAP8, DGKA, MBOAT2, DIMT1, GTPBP1, SHMT1, CCDC22, ERCC2, CDC45, HSP90AA1,
ARF6, EEF2KMT, TOR1AIP1, PABPC4, ZDHHC5, TBCCD1, TMEM158, SLC5A6, NCBP2, TMCO1, GJD3, GSK3B, HMGB1, PTK2, CSE1L, HLA-B, AAMP, ASPHD2, TTC38, PREPL, FKBP9, SRP19, PXMP2, MRPL38, IPO9,
EME1, PAF1, TNFRSF10B, NAB1, PTCD3, CAPN2, VPS41, NABP1, GNAS, NOL10, MPP2, ASCC1, ADGRG1, C1D, EMC8, CYCS, ZNF599, HMGCL, YTHDF3, BCAS2, ZNF827, SLC66A1, DUSP12, BCL11A, FASTK,
CD40, COMMD3-BMI1, BHLHE40, CDK6, PSMB8, FBXO7, LAMA1, SRP72, MBTPS1, MCM10, SFTPA2, VCP, POLR2A, TAF15, PPP1R26, AFMID, NES, BZW2, KLHL17, ZNF16, LTAP1, SYNGR3, RPUSD4, VPS37C, ALKBH2,
OPLAH, CD82, ZFAND5, STXBP1, FAM168A, GNA12, SLC39A14, PNMA6A, ZC3HC1, ACTG1, ABCD3, ATP6V1H, ADGRB2, ARG2, NFKBIE, VRK3, ING5, ALCAM, TENT5B, STRA6, TMEM59, HAUS4, ENOPH1, ERC2, IFT122,
SMTN, RBM4B, TRAM1, MCM3, BMP1, YPEL5, MOB3A, MSX1, UNC93B1, NCOA1, HSD17B8, SAV1, STX18, CLCC1, NIP7, NCOA4, ETF1, ATP5PB, SIRPA, DR1, RSPRY1, CPSF2, PHAX, DNAJA3, TRMT10C,
COL1A1, HSPA1A, CLOCK, PROCR, EP400, NOTCH2, DLGAP5, SNAPIN, NVL, PDSS1, BEX4, MGME1, SIKE1, BOD1, RXYLT1, ZNF512, SUPT7L, TMED9, CAPN10, KLC1, PCGF2, TTI1, RAB35, RBM39, NUDT19,
PSME4, MIER2, LSM10, NIPSNAP1, DCTN1, APMAP, KRT34, POLA2, CDCA2, DIS3L, RPUSD2, GNAI1, SNX24, RGS10, PRR5L, SMAD5, BUB3, MTFMT, LAMTOR5, TPST1, PYGO2, COTL1, VPS53, PSAT1, USP42,
GLG1, USP9X, RSAD1, AARD, ZC3H3, ARID1B, TPD52, FLOT1, TAF9B, TMED10, EML3, SRSF1, RGS9BP, SIPA1L1, MED10, PRELID3B, NCBP2AS2, ALAD, YBX3, PLSCR3, AACS, BNIP2, HOXC10, CLN6, DAXX,
ARHGEF12, MTDH, ACTN1, COPZ2, UPF2, TAF13, TSHZ3, SMC1A, HOXC9, DHRS7, IFT20, LLPH, ZMIZ2, ZFR, CTNNAL1, DCAF13, PRXL2C, SLC43A3, HNRNPU, LAMB3, OSBPL10, TP53RK, SLC22A17, STX2, DAD1,
MAN2A1, SF3A1, HNRNPAB, CSRNP2, HSP90AB1, NDUFA10, POU2F1, ITPRIPL2, PHLDB2, ASCC3, USP22, PARN, SLC39A9, LRPAP1, PFN2, MZT1, SEH1L, DCP1A, GFOD2, FAM107B, AP4M1, SMYD2, RIOX2, MRM3, IFNAR1,
E2F2, CENPU, NXF1, IREB2, BCL11B, PFKM, UNKL, HBEGF, MAPK8, TNFAIP1, COPA, ZNF134, CCBE1, DYNC1LI2, EPB41L1, MRPL36, MIMS1, SERF1A, GABARAPL2, PRKAG1, TSC22D1, QRICH1, SNRNP70, SERTAD4, BET1,
TUBGCP4, TADA2B, TMEM242, PQBP1, MTHFD1, SNX3, PHF20, PMAIP1, RAB11FIP4, TELO2, SREBF1, COMMD2, GOLM1, S100A13, DIP2B, PARVA, RAB14, MCM3AP, PSMD11, DNMT1, NLGN2, ZNF747, SPARC, TRIM16, CCNJL,
PTPRA, MAU2, GALNT2, CDC42EP2, EPS8L2, GABPB1, ECHS1, STRN4, RBM4, SPOUT1, DCAF8, MCM8, MEN1, EPDR1, ZNF33A, C8orf58, PREB, ABHD6, AIFM2, HNRNPA2B1, C6orf89, THG1L, GALNS, FXN, GXYLT2,
RNF4, TRIM35, TARDBP, HOXC13, CALU, SERPINE2, PPP2R5D, MTPN, CTNNA1, PPCS, TM9SF3, DHRS2, SDHAF3, MRS2, COA4, PPARA, MLLT11, NUB1, TRNAU1AP, PRXL2B, C3orf18, UBE2L5, EPB41L2, C1orf21, P4HA2,
PRDX1, FAM222B, ALS2, NHSL2, CDK5, JADE3, STK17A, TAF12, SLC9A8, KHDRBS3, CITED2, NOP16, HEMK1, PDXDC1, TMEM106B, ABHD16A, HNRNPH2, ATG7, OCIAD1, ZFP36L1, GUF1, VEZF1, FAM111A, SUPT20H, SQSTM1,
PPM1M, ENDOD1, COA7, SRPRA, NDUFV2, TPGS1, ZSCAN2, SIK3, MIF4GD, PRDM11, HECTD3, TGOLN2, RETREG2, PDIA6, PTTG1IP, RNASE3, MRRF, COG5, STOM, ANKIB1, TUBD1, EMC10, PLXND1, ITCH, RNF19B,
LACTB, GPAA1, HTRA2, FGFR1, UBE2L6, PRKDC, SNU13, VPS52, COQ5, PRRC2B, RTF2, VAMP5, RPS6KB2, CHMP1B, RBMXL1, PRDX4, RPN1, HMG20A, ABT1, APH1A, SEC23A, PPP3CB, EEF2, MRPL20, CCDC50,
TRAPPC12, PBRM1, TCF15, STMP1, DNAJA1, BPTF, FIP1L1, IQCE, DCP2, NUCB2, GKN1, EIF4EBP2, AMZ2, FSTL1, SMG1, PTPN14, HNRNPA0, MAIP1, CTBP2, PLIN2, HEATR6, LHFPL2, DSTN, RDH13, ARHGAP11A,
C15orf61, HERC2, YIPF3, KATNAL1, FJX1, UGGT1, TMEM230, MTRF1L, DHX40, PYM1, GID8, TEAD2, ACP6, CHMP4C, BLM, MGRN1, KHDC1, SPTLC1, NUP85, API5, MAGEA3, SNAP47, SENP5, TIMM17A, MTO1,
TMEM248, RIOX1, SUPT6H, ZMIZ1, CHST10, FAM171A1, ABI1, HERPUD1, TAOK2, ENSA, CHRFAM7A, STARD8, WARS2, SNAPC5, IL11RA, CANT1, NPC1, GUSB, UBE4B, TFG, PHGDH, OSBPL2, SRPX, PHRF1, USP14,
UBR5, VPS26A, ATP5PF, NFATC3, CDK4, COLEC12, COG8, CPA4, CNOT12, CSDE1, UBE2N, TIMELESS, DEDD2, DHX57, MROH1, RASSF1, ROCK2, SND1, CREB3L1, USP47, RNF121, RAB8B, POLR3K, ZCRB1, MRPS10,
CAMK4, NSG1, DHX37, JAM3, APPL2, ADAM12, ATAD5, XPO5, TMEM164, BLOC1S2, SMIM8, ARFGAP3, EXOG, MAST2, CDC42BPB, TYW3, CEP57, GOLT1B, P3H1, ZNF654, DIAPH3, NUBPL, ALG2, USP6NL, ACVR1,
CABLES2, SS18L1, G3BP1, ARPC2, RBFOX2, RBM15B, MMACHC, KIF20B, TOR2A, NCAM1, XRCC3, CDKN1C, APLP2, FRY, TRAPPC3, ARL6IP5, MAGEC1, SLC7A6OS, PGM2, SRGAP2, SSR1, SF3A2, CENPS-CORT, NBR1, RHBDF2,
STIM1, DCBLD1, GNL3L, LANCL2, XPO1, MAD1L1, VAMP8, ZNF33B, SRSF3, GLRX5, GPBP1L1, FHL2, TMSB15C, DARS2, AKAP12, IPO11, CHSY1, RAN, NFIX, ISY1-RAB43, MTFR1, MAPK12, PHF14, FAM168B, LTA4H,
FCF1, SERBP1, CTSB, ITGB3BP, SLCO4A1, GNB1, HAUS8, CTTNBP2NL, HMCES, CEP41, WDR59, SERINC3, SEMA4B, ALKBH1, CENPH, DAGLA, NGDN, ATPSCKMT, ANKFY1, THAP12, ADO, VOPP1, PES1, GIGYF2, LAP3,
CSTF3, UBE2I, FKBP1B, SLC39A7, SF1, TMEM167B, PRNP, MXI1, OTULINL, MTA3, GPR39, CDC50A, USP34, FAM120AOS, NIFK, RTCA, RHNO1, PRELID2, AGGF1, DNAJB11, GTF2IRD2B, CDK13, TOMM70, WDR43, MAP1B,
PEX26, NR3C1, ZHX3, TSEN34, YWHAQ, MLLT1, HMGN4, ELAC2, NR6A1, CYB5D2, CCDC32, VEGFA, ARL4C, SH3BP5, PCOLCE, ERP29, PCCB, TXNL4B, RPRD1A, HS1BP3, SP2, PRCP, XAGE1A, SEC23IP, HDAC11,
RPL10L, MCM7, LARS2, GNPTAB, MRNIP, FAM53C, HRAS, POLR2D, ZNF516, HIRIP3, PLEKHF1, TBC1D31, PAQR3, ACO2, MCM4, UAP1, LMNB1, PRCC, AP3D1, RRM2, ZNF446, RSBN1L, ELFN1, HLA-C, ANXA10,
XRCC6, GM2A, RPL32, TFCP2, CASP2, SIN3B, SMPD4, PDCD11, PRKCSH, TYW2, UBE2G1, TGFBI, GLIS2, PLEKHA8, RTF1, PRKD3, SMYD3, PSMD7, KCTD10, UBXN2B, CPOX, PICALM, COA5, TMBIM1, COPS7B,
KDM4B, C5orf46, NUDT15, ILF2, CCNC, TAF9, CTSA, ZNRF1, LAMA5, PSMC5, GART, LAMP1, TBC1D4, ACADVL, C21orf91, ZBED11, NDFIP2, EXOC4, BRIX1, LYRM1, MBD5, CCDC88B, ACD, NUP98, TMCC1,
RAB23, RPL7, PGM1, WBP11, TPT1, HDAC3, NCAPH, AP3B1, FMR1, SPG21, DGKZ, PSMA3, CALD1, TSLIG3B, CCDC47, ZNF394, MRPL30, SRXN1, EPAS1, EIF2S1, SYNRG, NUMBL, HERPUD2, BCL2L13, ALDH6A1,
SYCE1L, CKS1B, PRICKLE2, CHCHD3, ATP6AP2, B4GAT1, STAT1, EMB, GPATCH4, BABAM2, CDC42SE1, TMEM11, ANXA1, TANC2, THUMPD3, SCAF4, ZNF324, ARHGEF26, CHRAC1, PRPF4, MRPL15, POLR2K, UBA2, PIGG, WDR6,
CSNK1G1, YY1AP1, CLU, BLOC1S5, MMADHC, ENDOG, ATP6AP1, AP3S2, IFT140, B4GALT1, COIL, SEMA3C, SUZ12, CNOT8, MED12, YWHAG, SRSF10, CCT8, NONO, MAPKAP1, HUNK, SUOX, ZNF549, MLH3, EDEM1,
UFM1, GATA4, VRK2, WDR73, MSMO1, TATDN1, ANTXR1, ARID1A, ENTPD5, ATG4B, NACC1, TIMM9, RAD23B, NOTCH2NLC, SRSF8, TPRN, GBA2, CYBRD1, LAMTOR3, FUCA2, VDAC2, TIAM2, PLAU, ALG8, STAM,
RPS6, SEC24D, PHF8, ZW10, ZNF207, RETREG3, AP5B1, SMARCA1, ANKRD17, UBE2Q2, HSPG2, YWHAZ, RASSF8, TTLL4, RBM3, CWC15, SEC13, LZIC, EIF4G2, SART1, EIF2S2, CDH13, NDUFS1, SLC6A8, PSTPIP2,
ATF7, CCNL2, AP3S1, YTHDC1, ADCK1, FAR1, CDC42BPA, MESD, SLC75A1, TYMS, CERS6, RPL5, CCDC97, MRPS34, TMEM271, SP8, RPL17-C18orf32, GLE1, CREB3L4, POFUT1, CNOT9, PDHA1, ZC3H15, BYSL, IER5,
PHACTR2, CREBBP, PAICS, ZPR1, CASKIN1, COX17, LSM3, RAB1A, GPBP1, ZNF598, BNIP3L, ASPH, BFAR, THOC5, RHPN2, ADAT1, GALT, LAYN, UBE3A, STX8, NUP43, NCKAP5L, C1orf174, WNK1, DCUN1D4,
EPS15L1, ACOT4, DDX28, KIF5B, CRBN, GIPC1, BTBD1, LRRC42, TXNDC12, TMEM41B, ZNF503, COL4A2, CMAS, ALDH2, EEF1G, ZER1, LAMC1, DHX16, SLC35E2B, FAF2, GTF3C2, GPR107, VPS36, PLEKHJ1, KANK2,
POLR2J2, RPF2, ERH, RHOA, LSG1, PSMA4, ATP5F1C, UQCRB, SLC9A3, UBE3C, UNC119B, SLC39A10, TMEM65, MRPL41, COMMD3, FAN1, RBBP4, APBB2, ZCCHC17, ARL4D, MIER1, EZR, PDGFC, ABHD2, GDF9,
CLPTM1L, BCLAF1, ZFP62, RPS4X, WNT5A, GTF2E2, MRPL35, PPM1J, DCAF10, CENPE, MED26, TEPSIN, GRWD1, PTGR1, RTCB, EEF1AKMT4, PARP6, ALKBH4, NFKBID, FTSJ1, SDF2, CMIP, TWIST2, SMARCA5, CMTM6,
CERS4, SH3BGRL3, JTB, PDIA5, PCID2, RBFA, WDR26, CBL, KANK1, SLC30A1, FAM219A, WIPI2, PRR3, PHF12, CDH4, ATP6V1E1, SERPINH1, IL17RA, DIDO1, ZIK1, COA8, DNAJC4, EIF3C, PPM1D, MGAT5,
PPP1R37, TRIM11, DHRS4L2, SRP14, SDC4, OGA, ITPRIP, OSGIN1, KHDRBS1, TACR1, RNF2, NDUFA6, KLF3, NEIL2, CRTAC1, KCNQ3, PALLD, TRIM27, BLOC1S6, MUC4, PSMD9, NAGA, MED24, MSRB3, PHTF2,
RING1, CCZ1B, ZRANB1, HYAL3, GHDC, URB2, S100A10, GLCE, SNAPC4, YEATS2, IWS1, SMC5, POTEF, ZNF8, L3HYPDH, VAPA, BUB1B, HADHB, PHACTR4, IRF1, RALGAPA2, OAT, CNEP1R1, SMG9, DOCK1,
KLHL22, COA6, OTUD3, MROH6, TMEM80, DUSP28, HOXC11, NLN, CANX, MUC1, PAIP1, HDGFL3, LAMP2, FSCN1, NEMP1, PCLAF, SMAP2, EIF2D, MEGF8, UBR7, SLC43A1, MAPK8IP1, ANXA2, G2E3, NCOR1,
GLI3, ALG14, ETFA, ZNF766, AK8, RYK, GPR137, CAMTA2, MRC2, LRBA, SURF4, NDUFB5, PKN1, ZMYM3, ATP6V0C, HNRNPUL1, CDC42SE2, MMP14, HSPA14, DNAJC21, SMCHD1, INPP1, MAGEA6, PRPSAP1, MRPL43,
DTX3L, EIF1, PLIN4, PSMG2, MUC12, SCD, NPTN, OIP5, HNRNPM, SULT1A4, UTP15, LRRFIP1, CCDC93, BTBD7, ZNF791, DYNC1I2, FUS, ZSWIM1, SHCBP1, CRKL, AKT1S1, DNAL1, YWHAE, USP35, NUP214,
SHROOM3, DCUN1D1, PMEPA1, ABHD15, SMIM12, SMPD1, MRTO4, TWSG1, FUNDC1, MFF, TUBB6, WDR76, NECAP2, IGBP1, KTN1, TYRO3, DDX1, LPIN2, IPPK, ECT2, CNOT6, PDLIM3, ATP8B2, POLR3GL, SCAMP4,
CCDC124, RBM14-RBM4, TOMM5, TAF6L, KBTBD6, AKAP9, ITGB1, HYLS1, TUSC3, KLHL5, COPS7A, CHD8, C1GALT1, INTS11, NFKBIA, EPM2AIP1, THEM4, METAP1, TFIP11, WWP2, GTF3A, PTPN12, IMMP2L, VPS45, HNRNPH3,
DIPK1A, NAT9, TXNDC17, DHX35, VEZT, VIM, TNFAIP8L2-SCNM1, KCTD13, MEX3C, PGM3, NUF2, DVL3, PBX1, USP37, DDX39A, PPIB, BNC2, ATXN7L2, FASTKD4, PRR12, KCTD5, MRPL21, NOMO2, TMEM218, PLPBP,
CCNY, SLAIN2, GLOD4, SLC15A4, BAG2, RLIM, LIN7C, MRPL32, MEAK7, LRRC57, SDC1, EML4, AMPH, RHBDD2, SMYD5, ARID3B, MYO10, SELENOH, MRPS18B, LONP1, ERP44, PAK4, GTF2E1, CXXC5, STAM2,
COX10, TUBB, FOXJ2, KHK, PFDN2, IL13RA1, OGFOD3, EME2, TDP2, SCCPDH, RBBP8, SYPL1, PUSL1, MTHFR, POLR2C, NME6, WDR33, C19orf47, ZACN, AGFG1, RSL24D1, TMEM121, UBE2E2, FLCN, KPNA1,
THY1, TMBIM6, SUMO2, CMTM7, C4orf46, MOCS1, CNDP2, ATAT1, SRI, NGLY1, CHIC2, KIF4A, DPH5, KIF15, COPB2, MAP4, NIPA1, NASP, ZNF706, PWP1, PBX3, ZXDB, GGPS1, RFTN1, GCLM,
NFATC2, SEM1, MIS12, ETAA1, CASP9, MTHFD2, DNAJA2, CKAP4, MIURF, TLR4, CRIP2, WDR45B, TGFB2, MLLT6, ALDH9A1, RMP24, VPS26C, RUSC1, TNPO2, DUSP3, FAM114A1, AUTS2, PANK4, GTPBP2, SETDB1,
RPRD1B, ZCCHC14, HCN3, XBP1, ZNF668, LDHD, HDGF, PI4KB, CCT2, PIMREG, BIRC5, RHBDF1, SEC63, PSPH, LAMC2, HOXB5, GORASP1, AAR2, TMEM161A, ICE2, RIMS4, AKR1B1, PCBP4, PSMD5, RAB34,
ABL1, FNBP1L, CYTH1, LSR, RRP36, HIPK1, IDH2, LSM6, INPP5A, CCNB1, ELAVL1, ARID5B, DYRK2, GALNT1, KPNB1, UBE2J2, FAM47E-STBD1, SLC19A1, HOXB13, PRSS2, PCED1A, UBP1, AASDHPPT, MSL3, LLGL1,
OSER1, ZNF138, FANCF, HSPA12A, ASB1, OST4, GLI2, GAR1, SLC20A1, CMTR1, GNL3, MTMR14, HADH, CAV2, GTF2H4, TRIP11, TAF11, U2AF1L4, SARAF, INPP4A, TRIM39, RSF1, PRKCA, RPE, DLK2,
CETN2, TTYH2, CFLAR, CPSF6, CHEK2, CYB5R5, CDYL2, HUWE1, C11orf24, ARHGAP29, OGFOD1, RPS6KA3, AHNAK, TTC9, STOML2, FANCC, SPA17, MTERF4, FAM120A, YBX2, ZNF627, WSB1, SLFN12, APLP1, PKN3,
MEPCE, SLC25A32, RAB27A, COPZ1, COX7A2, RSRC2, SP3, TMPO, IL7R, SPAG9, POC1A, ARHGAP21, CORO1B, SREBF2, RAI1, ZFP36L2, ADD1, AGAP3, NUDCD2, PER3, COL6A2, NIF3L1, RTKN2, CCDC34, RIMKLA,
MRPS30, ZNF836, CLNS1A, WDR48, WWC3, GCAT, YY1, OLFM1, PLRG1, RASA3, DKK3, CUEDC2, FAXC, SLC6A6, PPIL3, DGKQ, HS6ST1, PEX2, ANXA11, CCN2, GORASP2, TKT, SLC6A9, STARD13, SKA3,
RAD51C, PCBP2, MAP4K5, ARAP3, NIPSNAP3A, AP2A1, PRDX2, MAPK1IP1L, CDIPT, PRKX, ZNF384, CPT2, DKC1, RFX5, TRPM4, RTKN, NUCB1, ZNF74, RBMS1, CALM1, SEC22C, FAM156B, SSH2, ANKRD54, MTREX,
CEBPG, EIF2B1, DOCK6, GOLGA2, KLC3, RAB4A, ZNRF3, FTSJ3, RNF138, POGZ, DHX29, APBB3, ILK, NFKBIL1, MCUR1, FAM81A, RTL8A, PSMB9, ATG16L1, NADK, ATPAF1, SPIDR, MYO18A, ZSWIM6, KDM5A,
EI24, PPP2R5C, ARL6IP1, LUZP1, EDIL3, TMEM263, GPX8, ABI2, MTG1, LRWD1, ARHGEF10, CAPZA1, ATPAF2, CIAO2A, TM9SF4, LRIG3, TM4SF1, SRPX2, PKP4, ORC6, LSMEM2, TRIM58, S1PR3, PFDN6, EIF5,
RPS10-NUDT3, EFNB1, DCTN5, PPP2CB, VGLL2, CRIM1, GLS2, CDR2, ENTR1, MPP3, PLD5, SLC35B1, ARID5A, CTPS2, UCHL3, SLC29A2, FGFR1OP2, TMEM184C, CCNT2, TSLIG1, FRMD5, BABAM1, DEPDC1B, PPP3CA, AVL9,
CCDC28B, PTGFRN, ERO1A, DNMT3A, GOLGA4, SORD, DROSHA, PKM, MANBA, HSBP1, PEA15, ARMC8, TLNRD1, RBM12B, MYH9, UBXN11, HMGN1, ZNF451, RGPD8, RPF1, CFAP97, FGF1, TMEM51, ZNF586, PPP1R13L,
STIP1, MYC, OSTC, FCSK, ZNF480, PROC, SDHA, YAF2, RRP9, RGMB, ATP5IF1, SKI, SBF1, ADGRL2, TASP1, DESI2, SLC30A7, PRRC2C, RNF168, HIC2, MFSD2A, LRIF1, ARRDC2, SYNGAP1, ANAPC1,
NRSN2, MRPL52, GLT8D1, TIMM29, DCAF15, CMBL, NSMCE3, NECTIN1, SAFB, MAP1S, EPHB3, DDX56, FAM131C, NPRL2, VPS54, NOP58, SNX27, METTL5, PTPMT1, NUAK2, PPP4R1, SAMD8, PFAS, SGTB, DAAM1,
BIRC6, DPY19L3, DCLRE1C, ANP32B, ELP4, WDR82, THYN1, TUBGCP3, MEMO1, SDC3, TMEM127, LRRC28, CSNK2A2, WDR83, NAA30, RTN4R, CYP2R1, WDFY1, ZCCHC4, POLR2M, UBE2D3, TONSL, ZNF35, PDP2, SCGB1D1,
ZFYVE21, ZHX1, MTMR2, CACUL1, NDUFB3, FECH, GLYCTK, SLC71A1, TRAPPC6A, EHBP1L1, EIF2B2, TMEM245, SALL2, DERL2, CENPO, BRD3OS, PRRC2A, PIEZO1, PHTF1, TRAPPC1, MIEN1, SMYD4, ATP5PD, KLHL21, HSD17B7,
ANXA7, GTF2IRD1, SMC6, PDGFA, DEMA1, CNKSR2, CIC, UIMC1, NSD1, DDAH1, RNF227, POLR1D, FBN2, EAPP, TUBA1A, TPM1, TM2D1, LUC7L3, COG4, SH3BGRL, COLEC11, NAA20, GLMP, RPS3A, CHFR,
TSPYL5, EXOSC6, RAC2, RPS20, EPB41L3, SIAH2, SHPK, PDE2A, STK17B, KPNA2, LIN9, IDE, CST3, CAMK2G, CBR4, MDFI, MTSS2, RELA, LRRC59, TRIO, C5orf15, JKAMP, E2F4, ATXN10, FYCO1,
NBAS, ILF3, PARP14, PSMB5, CISD2, BRD2, LOC102724560, TAX1BP3, PPWD1, LRRC37B, IGF1R, SFRP1, CFDP1, DDB2, TRMT112, TOP2B, AASS, CDK18, GPR87, TFDP1, COL12A1, ZFPL1, PNN, ARHGAP10, LSM8,
SPRYD3, TM4SF19, CTPS1, SYT12, LGALS3BP, WASHC5, PTPN11, LAS1L, NUBP2, ZBTB7A, SBDS, ANAPC2, EIF3H, PSMD12, YJU2, COL13A1, CARD8, BACE2, SULF2, DHRS7B, DDHD1, ZIM3, HMGN3, GDNF, FYN,
ETV2, PLK1, SRRD, SLC9A5, UFC1, PJA2, MICAL1, DEDD, ZFP91, GPRIN1, LRRC8A, CYB561, DYNLL2, COL7A1, ZNF404, ZNF518B, ZNF544, CCDC120, GRID1, AP2B1, CRACR2A, MYO1D, FAM193A
